# CRCGN014_HEPG2_3H:P18

Organism: Homo sapiens
Source: Harmonizome dataset Carcinogenome Chemical Perturbation Carcinogenicity Signatures
Set type: small molecule perturbation
Association: gene-small molecule perturbation associations by differential expression of gene following small molecule perturbation
Measurement: gene expression by L1000 assay

2,4-dichlorophenoxyacetic acid 40.0 um perturbation at 3 h in HEPG2 (Carcinogenome)

Increased expression (32):
- INPP4B (inositol polyphosphate-4-phosphatase type II B)
- MAP7 (microtubule associated protein 7)
- E2F2 (E2F transcription factor 2)
- ADRB2 (adrenoceptor beta 2)
- BACE2 (beta-secretase 2)
- MYLK (myosin light chain kinase)
- NOTCH1 (notch receptor 1)
- HERC6 (HECT and RLD domain containing E3 ubiquitin protein ligase family member 6)
- ABHD6 (abhydrolase domain containing 6, acylglycerol lipase)
- IKBKE (inhibitor of nuclear factor kappa B kinase subunit epsilon)
- EPHB2 (EPH receptor B2)
- DYNLT3 (dynein light chain Tctex-type 3)
- TIAM1 (TIAM Rac1 associated GEF 1)
- GPER1 (G protein-coupled estrogen receptor 1)
- SATB1 (SATB homeobox 1)
- JADE2 (jade family PHD finger 2)
- RRS1 (regulator of ribosome synthesis 1)
- ZBTB18 (zinc finger and BTB domain containing 18)
- COPS7A (COP9 signalosome subunit 7A)
- NR1H2 (nuclear receptor subfamily 1 group H member 2)
- KIF14 (kinesin family member 14)
- VPS28 (VPS28 subunit of ESCRT-I)
- P4HTM (prolyl 4-hydroxylase, transmembrane)
- PNKP (polynucleotide kinase 3'-phosphatase)
- CDK19 (cyclin dependent kinase 19)
- MLLT11 (MLLT11 transcription factor 7 cofactor)
- CHMP6 (charged multivesicular body protein 6)
- SAA2 (serum amyloid A2)
- CXCL2 (C-X-C motif chemokine ligand 2)
- KLK2 (kallikrein related peptidase 2)
- TPD52L1 (TPD52 like 1)
- TM9SF3 (transmembrane 9 superfamily member 3)

Decreased expression (47):
- GNAS (GNAS complex locus)
- TARBP1 (tRNA guanosine 2 -O-methyltransferase TARBP1)
- CNDP2 (carnosine dipeptidase 2)
- IDH1 (isocitrate dehydrogenase (NADP(+)) 1)
- CCNB2 (cyclin B2)
- LDHD (lactate dehydrogenase D)
- HMGCS1 (3-hydroxy-3-methylglutaryl-CoA synthase 1)
- OXA1L (OXA1L mitochondrial inner membrane insertase)
- LOC124907782 (dual specificity protein phosphatase 22)
- NVL (nuclear VCP like)
- MAP4K4 (mitogen-activated protein kinase kinase kinase kinase 4)
- DNAJC15 (DnaJ heat shock protein family (Hsp40) member C15)
- VAT1 (vesicle amine transport 1)
- CDC20 (cell division cycle 20)
- GTPBP8 (GTP binding protein 8)
- OSTF1 (osteoclast stimulating factor 1)
- NRIP1 (nuclear receptor interacting protein 1)
- PPP1R9A (protein phosphatase 1 regulatory subunit 9A)
- MAPK13 (mitogen-activated protein kinase 13)
- RPL38 (ribosomal protein L38)
- PABPC1 (poly(A) binding protein cytoplasmic 1)
- TLR4 (toll like receptor 4)
- UBA52 (ubiquitin A-52 residue ribosomal protein fusion product 1)
- TMA7 (translation machinery associated 7 homolog)
- RPL35 (ribosomal protein L35)
- RPLP2 (ribosomal protein lateral stalk subunit P2)
- TTC1 (tetratricopeptide repeat domain 1)
- TCTN1 (tectonic family member 1)
- IARS2 (isoleucyl-tRNA synthetase 2, mitochondrial)
- RPL19 (ribosomal protein L19)
- CDC25B (cell division cycle 25B)
- SSR4 (signal sequence receptor subunit 4)
- GPR20 (G protein-coupled receptor 20)
- AKAP8 (A-kinase anchoring protein 8)
- ADGRB3 (adhesion G protein-coupled receptor B3)
- REEP5 (receptor accessory protein 5)
- LNX1 (ligand of numb-protein X 1)
- PCNA (proliferating cell nuclear antigen)
- EIF5 (eukaryotic translation initiation factor 5)
- DAG1 (dystroglycan 1)
- ENOX1 (ecto-NOX disulfide-thiol exchanger 1)
- RABL3 (RAB, member of RAS oncogene family like 3)
- RPLP1 (ribosomal protein lateral stalk subunit P1)
- ATP5PO (ATP synthase peripheral stalk subunit OSCP)
- EIF3CL (eukaryotic translation initiation factor 3 subunit C like)
- BCAS2 (BCAS2 pre-mRNA processing factor)
- EEF1B2 (eukaryotic translation elongation factor 1 beta 2)
